Experiment: TET1 DEPLETION HUMAN GSE51901 CREEDSID GENE 2987 UP
Species: Homo sapiens
Database: ChEA3 benchmark signatures
Content: genes that go up after a single transcription factor is knocked out, knocked down or overexpressed (GEO study)

Genes (268):
ST8SIA4, SERPINB1, PFKFB3, OR5P2, SNORA14A, TBX15, P4HA2, MIR15A, ADA, AGBL4, PLLP, SLC5A9, GALNT12, GJB7, MIRLET7F1, TDRKH, SNORD45B, REEP2, SNORD36B, GCLM, SLC9A6, SLC9B2, GET4, ZNF267, FJX1,
REEP6, PMFBP1, FUOM, SERPINI1, FAM120C, ARHGAP19-SLIT1, ATP7A, ZP3, LRFN5, COX6C, OR2L8, LAMA1, SNORD53, ELAPOR1, LPAR3, CLHC1, BNIP3, TMSB4XP6, APOOL, RND1, PAK3, SLC6A6, NUCB2, CCDC126, GREB1L,
FAM171A2, HINT2, SNORD59A, RHOF, GABRE, E2F5, TMPRSS11E, RAB9B, GSTM3, DAGLB, STOX1, OC90, CCS, SUPT20HL2, UEVLD, DGAT2, ST6GALNAC6, YPEL1, OR5P3, ITGA5, KBTBD7, ADCYAP1R1, ARMCX4, TMEM255A, EPHB2,
HAS2, SNORD104, ADAMTS20, RNU5D-1, SULF2, CDK18, LRP4, SLC16A13, BBS9, ZC3H6, HNRNPA2B1, PIGX, SEPTIN3, FAM50A, MALAT1, FAM216A, APBB1, WDR4, SIRT4, TMEM106C, ZNF204P, MAPK9, RBM41, RSPH10B, SLC35D4,
MATCAP2, PIWIL1, COXFA4, RNF157, TAGLN3, CLDN16, POLG2, G2E3, TRIM60, BHLHE40, CCND1, LRP12, SLC66A3, SLC4A5, ADCY1, PM20D2, RAD54L2, TOMM40L, SMPD2, BACE1, PRORSD1P, DPPA3, SLC47A1, LYST, ANKS6,
RBAK, REEP1, KRCC1, WASF3, TRA2A, GRK5, SGK3, CRABP2, OLFM2, RPS13, SNORA60, PFKFB4, SCAMP3, DCAF10, CDADC1, LRRC39, CTSH, RAB29, RAB3C, PTGIS, FAM230C, COA1, ST3GAL3, PTCH2, HPS3,
ABCA1, MFAP3L, FZD3, FAM230A, PLEKHO1, ZNF33A, CD99L2, SYT13, MICU2, VIPR2, TMEM141, NCBP2, WWC3, INPP5F, CEP41, P3H2, SNORD59B, SNORA14B, SLC39A11, SUN1, SCP2, GAGE2E, SEMA5A, GRAMD1C, SNORA9,
CEP162, EIF5A2, SNORA38B, VTRNA1-1, SEMA4A, SNORD61, PLPPR2, AGMO, SNX10, DPPA3P2, NELL2, SH3PXD2B, LMLN, PURB, RABL2A, MLF1, ADCY10P1, SNORD45C, GABRQ, VPS8, GRAMD4, DDIT4, NGDN, RIMKLA, SNORD13P2,
ARL4D, SELENOM, TMEM126A, NKAIN1, RNF122, XYLT1, CCM2, KLHDC8B, LPGAT1, H2AC4, PSMB6, MACC1, SIGMAR1, TCAF1, EFNA3, SNORA69, MEIOB, CYRIA, AMN1, DPYSL5, CALB1, NRN1, MARCHF8, IL6R, SERINC5,
ITGB8, LPAR4, PROCR, ELOVL4, MIR570HG, LIPA, CORO1A, DUSP10, MAPRE3, TOMM7, IFITM1, TNS3, CR1L, SPINK1, SNORD54, KMO, GPR50, TMSB15A, TAF7L, TSPAN7, FOXR2, TCL1B, LOX, F8, STMN2,
FAM161A, HMBS, TMSB4X, KCNG1, DNALI1, SNORA20, CLDN1, TAFA4, TMEM256, ATP5MK, SLC1A3, CCL26, MIGA1, GNAZ, PSME2, APLF, MPP1, RNF152
